Organism: Homo sapiens
Source: Harmonizome dataset LINCS L1000 CMAP Signatures of Differentially Expressed Genes for Small Molecules
Set type: small molecule perturbation
Association: gene-small molecule associations by differential expression of gene following small molecule perturbation
Measurement: gene expression by L1000 assay

Increased expression (57):
- TSKU (tsukushi, small leucine rich proteoglycan)
- CYP1B1 (cytochrome P450 family 1 subfamily B member 1)
- RRP12 (ribosomal RNA processing 12 homolog)
- ASAP2 (ArfGAP with SH3 domain, ankyrin repeat and PH domain 2)
- IL1R2 (interleukin 1 receptor type 2)
- EPHX1 (epoxide hydrolase 1)
- CPVL (carboxypeptidase vitellogenic like)
- PTX3 (pentraxin 3)
- EIF1AY (eukaryotic translation initiation factor 1A Y-linked)
- CLEC11A (C-type lectin domain containing 11A)
- FOSL1 (FOS like 1, AP-1 transcription factor subunit)
- NQO1 (NAD(P)H quinone dehydrogenase 1)
- PTP4A1 (protein tyrosine phosphatase 4A1)
- CPB1 (carboxypeptidase B1)
- GPATCH8 (G-patch domain containing 8)
- TXNRD1 (thioredoxin reductase 1)
- ALDH3A1 (aldehyde dehydrogenase 3 family member A1)
- SYBU (syntabulin)
- CYP1A1 (cytochrome P450 family 1 subfamily A member 1)
- AP1S2 (adaptor related protein complex 1 subunit sigma 2)
- CA12 (carbonic anhydrase 12)
- EYA1 (EYA transcriptional coactivator and phosphatase 1)
- S100P (S100 calcium binding protein P)
- DUSP5 (dual specificity phosphatase 5)
- CXCL8 (C-X-C motif chemokine ligand 8)
- HMOX1 (heme oxygenase 1)
- PIR (pirin)
- AGR2 (anterior gradient 2, protein disulphide isomerase family member)
- TAC1 (tachykinin precursor 1)
- DDX3Y (DEAD-box helicase 3 Y-linked)
- PENK (proenkephalin)
- ME1 (malic enzyme 1)
- PLPP3 (phospholipid phosphatase 3)
- TRIM16 (tripartite motif containing 16)
- KLF4 (KLF transcription factor 4)
- SLC7A11 (solute carrier family 7 member 11)
- MAPKAPK5 (MAPK activated protein kinase 5)
- KDM5D (lysine demethylase 5D)
- PODXL (podocalyxin like)
- CBR3 (carbonyl reductase 3)
- ABHD4 (abhydrolase domain containing 4, N-acyl phospholipase B)
- AKR1C3 (aldo-keto reductase family 1 member C3)
- FLNA (filamin A)
- DUSP1 (dual specificity phosphatase 1)
- DNAJC12 (DnaJ heat shock protein family (Hsp40) member C12)
- AKR1C2 (aldo-keto reductase family 1 member C2)
- TGFBI (transforming growth factor beta induced)
- MTF2 (metal response element binding transcription factor 2)
- GCLM (glutamate-cysteine ligase modifier subunit)
- F13A1 (coagulation factor XIII A chain)
- ABCB6 (ATP binding cassette subfamily B member 6 (LAN blood group))
- SFN (stratifin)
- ODC1 (ornithine decarboxylase 1)
- GPX2 (glutathione peroxidase 2)
- TBX3 (T-box transcription factor 3)
- AK4 (adenylate kinase 4)
- AKR1C1 (aldo-keto reductase family 1 member C1)

Decreased expression (23):
- 1060P11.3
- BCHE (butyrylcholinesterase)
- BCL2L1 (BCL2 like 1)
- CHIT1 (chitinase 1)
- COL5A2 (collagen type V alpha 2 chain)
- CTSH (cathepsin H)
- DCN (decorin)
- EGFL6 (EGF like domain multiple 6)
- FILIP1L (filamin A interacting protein 1 like)
- GUSB (glucuronidase beta)
- IGHM (immunoglobulin heavy constant mu)
- ITGB4 (integrin subunit beta 4)
- MMP9 (matrix metallopeptidase 9)
- NUP85 (nucleoporin 85)
- PEG10 (paternally expressed 10)
- PTGER4 (prostaglandin E receptor 4)
- RRAS2 (RAS related 2)
- SEMA3C (semaphorin 3C)
- SLC38A2 (solute carrier family 38 member 2)
- STAP1 (signal transducing adaptor family member 1)
- SUMO2 (small ubiquitin like modifier 2)
- TNFRSF21 (TNF receptor superfamily member 21)
- VNN1 (vanin 1)

Gene list: BRD-K58214070_N-{3-[(2-Chloro-acetyl)-(4-nitro-phenyl)-amino]-propyl}-2,2,2-trifluoro-acetamide_MCF7_6.0_h_10.0_um
